Gene list: CPC006 VCAP 24H-mln4924-11.1
Species: Homo sapiens
Database: Enrichr library LINCS L1000 Chem Pert
Set type: genes differentially expressed after treatment with a drug or compound
Resource: https://clue.io/

Up-regulated or higher (179):
CELF3, ADAM11, SYNGR3, ANKRD12, ETV2, CAPZA2, CCDC6, GBE1, CFLAR, STK38, EDEM3, CARD10, RNMT, MAP2K4, BTBD3, ERAP1, UTP14A, FOXC2, STK25, GABRB3, CFH, IFNA14, HNRNPA3, COPZ1, ARHGAP35,
C2orf72, DYNC1LI1, APPBP2, PNMA2, F13B, TMEM258, CAND2, CDK5R1, ACAA2, ABCE1, TEX41, ARHGEF3, ADAM17, ERLIN1, MAPKAPK5, CCND1, CAPRIN1, CEP97, CAPN11, ASB4, RADX, AKR1B1, CYP4F11, EXOG, LOXL1,
ISL1, AASS, CALY, DDX28, ZWINT, ANK1, CEP68, PPIL2, ACYP2, CLDN7, CHN2, APOB, PPWD1, BAHCC1, BTD, FAM149B1, JAG1, AHNAK, DKC1, PDHX, CILP, FDFT1, TFDP2, IFT81, CDHR1,
TCF12, BNC2, PTGER3, LAMB4, PXMP2, HEBP1, CLN3, SIRT3, BLCAP, HLA-DRB4, C11ORF48, CD40, IQSEC3, CALU, ACYP1, GNG5, EFR3B, SPAG7, ANKRA2, ZC3H7B, POLD4, LYRM1, CD81, ABCA1, RAC2,
ADCYAP1, CACNG5, ACTG1, BCAT2, GULP1, APOE, IGFALS, ASIC2, ANXA11, HBB, CGGBP1, LOC389906, NABP1, HDAC6, CLU, CDH15, PTK2B, DPM2, CTNS, SPACA9, CASP1, CAND1, HLF, JPT2, AKAP9,
CLCNKB, CA4, ATP2B1, NKAPD1, BTN2A1, EIF4E2, CNMD, RBM48, EXOSC5, ATG10, DRAM1, NUP62, MIA2, NOX4, AQP1, FBXL12, POP4, EP300, ESR1, CEP170, NTRK2, RABL6, LHX1, ERGIC3, AURKA,
CACNG4, TP53, HLTF, DKK3, CANT1, ZXDC, CYSLTR2, CALCRL, HSPB1, CASKIN2, RETREG2, REEP5, TBC1D1, NOX5, ABAT, ABCF2, OARD1, ZXDB, B3GALT1, CCDC92, ATP11A, IGSF9B, DPT, ENSA, DTL,
PKP3, BABAM2, HAX1, ALDOB

Down-regulated or lower (119):
ABCD1, ACOT7, ACSL5, ADAMTS8, AGGF1, AGRN, AKR1C1, AKT1, ALDH4A1, ALDH6A1, ANPEP, ANXA2P3, AP3S2, APOC1, APOE, AQP5, ARID5B, ARL6IP4, ATF7IP, ATP2C1, ATXN7L1, AURKA, BABAM2, BAZ2A, BIRC5,
BNIP3L, BTF3P11, CALM1, CAPN2, CASC3, CCDC144A, CCKBR, CCNC, CD164, CD63, CD80, CD82, CD84, CDC42, CDKN2D, CDR1, CHCHD7, CHML, CHST3, COPB2, CORO1A, CRYGB, CTNNA1, CTTN, CYP1A2,
CYP2W1, DDX17, DDX6, DFFA, DIMT1, DKC1, DLG1, DPM3, EFCAB14, EIF3G, EPOR, FERMT2, FGFR2, FHL1, FN1, GABPA, GAPDH, GAR1, GLP1R, GMDS, GNAS, GOLGB1, GPER1, GPR135, GPR161,
GPX3, HBS1L, HSPA1A, ID2, IDH2, IGFBP1, IGSF3, IKBKB, ITSN1, KAZALD1, KCNJ13, KCNJ14, MIIP, MTERF3, NET1, NFIB, NPY6RP, P4HA2, PCM1, PGRMC1, PIGK, PLCB3, PLS1, PLSCR2, PPP1R17,
PROS1, PSMG1, RBM6, RRP12, SEC61A2, SGF29, SLC25A46, SMNDC1, SNTB2, SPTAN1, ST3GAL5, STC1, TARBP1, TENT4A, THAP11, TRAPPC6A, TRIB1, WBP1L, YJU2
